Organism: Homo sapiens
Source: Enrichr library LINCS L1000 Chem Pert
Set type: genes differentially expressed after treatment with a drug or compound
Resource: https://clue.io/

Up-regulated or higher (50):
AHCYL2, ANKRD12, ATG9A, ATP6V1A, BTF3P11, CCDC86, CDH3, CEND1, COPS7B, CREB3L1, CSK, CXCR4, CYCS, DKFZP434A062, DTNA, ETS1, EXT1, FAM174B, GINS3, HAVCR1, HTR5A, HUS1, IGHMBP2, IL5RA, ITGB1BP1,
JAG2, JMJD7, KAZN, KCNMA1, KDM5B, KRAS, MVB12B, NFKBIB, NR0B2, NRXN2, NRXN3, PHKA1, PRPF4, RBKS, RELB, SLC26A1, SLC35A3, TBC1D1, TJAP1, TMT1A, USP15, USP7, XK, YME1L1, ZNF451

Down-regulated or lower (41):
- ADCY2 (adenylate cyclase 2)
- ANKRD36BP2 (ankyrin repeat domain 36B pseudogene 2)
- DHRS2 (dehydrogenase/reductase 2)
- PUM2 (pumilio RNA binding family member 2)
- ASGR2 (asialoglycoprotein receptor 2)
- FAM120A (family with sequence similarity 120 member A)
- BAHD1 (bromo adjacent homology domain containing 1)
- ZNHIT6 (zinc finger HIT-type containing 6)
- COL8A1 (collagen type VIII alpha 1 chain)
- HHEX (hematopoietically expressed homeobox)
- APOC4 (apolipoprotein C4)
- RARB (retinoic acid receptor beta)
- PNLIPRP2 (pancreatic lipase related protein 2 (gene/pseudogene))
- ST3GAL6 (ST3 beta-galactoside alpha-2,3-sialyltransferase 6)
- GPATCH8 (G-patch domain containing 8)
- ZNF91 (zinc finger protein 91)
- ZNHIT3 (zinc finger HIT-type containing 3)
- ZSCAN12 (zinc finger and SCAN domain containing 12)
- C6orf62 (chromosome 6 open reading frame 62)
- CDC42BPA (CDC42 binding protein kinase alpha)
- ZNHIT2 (zinc finger HIT-type containing 2)
- CEP83 (centrosomal protein 83)
- PSMA7 (proteasome 20S subunit alpha 7)
- PSMC6 (proteasome 26S subunit, ATPase 6)
- AP3S2 (adaptor related protein complex 3 subunit sigma 2)
- PMP22 (peripheral myelin protein 22)
- BBX (BBX high mobility group box domain containing)
- ZNF787 (zinc finger protein 787)
- RAB27A (RAB27A, member RAS oncogene family)
- NPBWR2 (neuropeptides B and W receptor 2)
- ZNF79 (zinc finger protein 79)
- NR2F6 (nuclear receptor subfamily 2 group F member 6)
- CIB2 (calcium and integrin binding family member 2)
- ASMT (acetylserotonin O-methyltransferase)
- EPS8 (EGFR pathway substrate 8, signaling adaptor)
- ITGB3 (integrin subunit beta 3)
- PMPCA (peptidase, mitochondrial processing subunit alpha)
- ADGRB1 (adhesion G protein-coupled receptor B1)
- HEG1 (heart development protein with EGF like domains 1)
- ZNF862 (zinc finger protein 862)
- ZNF783 (zinc finger protein 783)

Gene list: CPC016 NPC 24H-rs 56812 hydrochloride-10.0
